Organism: Homo sapiens
Source: Enrichr library LINCS L1000 Chem Pert
Set type: genes differentially expressed after treatment with a drug or compound
Resource: https://clue.io/

Up-regulated or higher (59):
CLU, ACTN1, LBP, VAT1, APOC1, HTRA1, VSNL1, NEFL, GFOD1, TNFSF10, SLC35F2, SPRR1B, LGALS3BP, KRT14, OBSL1, OXTR, IFITM1, NDRG1, TSPO, GLS, S100A8, LY6D, SCG5, SERPING1, VGLL4,
CCND2, FEZ1, INAVA, KRT5, BEX1, CLCA2, CYP1A1, CYP1B1, ZFP36L2, NPDC1, HS3ST2, CDH3, COL3A1, RBPMS, RBP1, CHI3L1, KRT13, S100A7, STMN2, TAGLN, JAG1, STAT1, DSC3, COL1A1, FGFR1,
DHRS7, ALDH2, MGP, SOX4, ANXA4, STK38L, SNAP25, IGFBP2, IKBKE

Down-regulated or lower (52):
ATP1B1, AURKB, CALU, CCNA2, CD24, CDC42, CDKN3, CLGN, CNN3, CYB5A, EHF, EXPH5, FBXO21, FOXF1, GULP1, H2AX, HAT1, HMGCS1, HPGD, IDI1, IMPA2, INSIG1, ITGA4, ITGA6, KCNE4,
KLF9, LIMCH1, MAP7, MARCKS, MB, MEF2C, NEBL, NPR3, P2RY14, PFN2, PHYH, PLK1, PLN, SCGB2A1, SKAP2, SLC26A2, SLC38A1, SLIT2, SOX9, STEAP1, SULF1, SYT17, TEX10, TOX3, UBE2S,
ZDHHC11, ZDHHC6

Set: LJP006 HME1 24H-PF-562271-3.33
